# nomifensine-2062

Organism: Homo sapiens
Source: Harmonizome dataset CMAP Signatures of Differentially Expressed Genes for Small Molecules
Set type: small molecule perturbation
Association: gene-small molecule associations by differential expression of gene following small molecule perturbation
Measurement: gene expression by microarray

Increased expression (98):
TAF9B MLLT10 CST1 RO60 PECAM1 GGA2 CCL20 SLC6A20 ETV5 CHCHD7 SP100 FSD1 MUC1 BMP6 CREM CPED1 DOHH FPGS KIAA0930 UBQLN4 TSPAN9 TIMM17A EPHX2 FOXA2 CTIF
PACS1 MBNL2 APBB3 SAA3P NEBL BMP4 OAS2 FBXO2 CPAP ARHGEF12 C1R GDPD3 CNTNAP2 LRRC61 GPR137 AURKA SLC39A9 LRRC15 MTSS2 AK1 MC1R TSPAN8 PIERCE1 KPNA1 PRDM2
BTG2 LOC730101 FGF1 FCMR HOOK1 GAPDHS IFT122 MYCL ZNF230 JHY NMT2 PLAG1 ZC2HC1C DMBT1 RAPGEF5 ABCC3 WIPF1 NR4A2 IRF5 PER3 NADK SUGP1 C2CD2L PLXNA2 RPS11
TMEM231 RPL14 MED28 EXOC6B EPS8L1 CDH7 NPRL2 PI4K2A PRKRIP1 ETS1 RIN1 PHF20L1 WDR1 GAL3ST4 ANXA10 ABI3BP EPHB2 SOD3 LDAF1 GLS2 EMSY SENP6 CDKAL1

Decreased expression (100):
- ADPRM (ADP-ribose/CDP-alcohol diphosphatase, manganese dependent)
- AMT (aminomethyltransferase)
- ANAPC2 (anaphase promoting complex subunit 2)
- ANKRD36B (ankyrin repeat domain 36B)
- ANOS1 (anosmin 1)
- APOL6 (apolipoprotein L6)
- ATG16L1 (autophagy related 16 like 1)
- ATP10D (ATPase phospholipid transporting 10D (putative))
- ATP8B2 (ATPase phospholipid transporting 8B2)
- B4GALT2 (beta-1,4-galactosyltransferase 2)
- BBOF1 (basal body orientation factor 1)
- BCAS4 (breast carcinoma amplified sequence 4)
- BDH1 (3-hydroxybutyrate dehydrogenase 1)
- CAMK1 (calcium/calmodulin dependent protein kinase I)
- CBX7 (chromobox 7)
- CDK5 (cyclin dependent kinase 5)
- CENPQ (centromere protein Q)
- CHMP6 (charged multivesicular body protein 6)
- CHPF (chondroitin polymerizing factor)
- CLASP1 (cytoplasmic linker associated protein 1)
- CLDN1 (claudin 1)
- CLDN15 (claudin 15)
- DBR1 (debranching RNA lariats 1)
- DDX54 (DEAD-box helicase 54)
- DNMT3B (DNA methyltransferase 3 beta)
- EHF (ETS homologous factor)
- EMD (emerin)
- EVPL (envoplakin)
- FAAP24 (FA core complex associated protein 24)
- FRAT1 (FRAT regulator of Wnt signaling pathway 1)
- HCG4 (HLA complex group 4)
- HDAC7 (histone deacetylase 7)
- HDHD3 (haloacid dehalogenase like hydrolase domain containing 3)
- HMGB3P1 (high mobility group box 3 pseudogene 1)
- HOXB13 (homeobox B13)
- HSPA4L (heat shock protein family A (Hsp70) member 4 like)
- IFT22 (intraflagellar transport 22)
- IL15RA (interleukin 15 receptor subunit alpha)
- IRF1 (interferon regulatory factor 1)
- KCNMB3 (potassium calcium-activated channel subfamily M regulatory beta subunit 3)
- KDM5C (lysine demethylase 5C)
- KIAA1549L (KIAA1549 like)
- KLC2 (kinesin light chain 2)
- KRT4 (keratin 4)
- KRT8P12 (keratin 8 pseudogene 12)
- LIG4 (DNA ligase 4)
- LOC100127972
- MAFG (MAF bZIP transcription factor G)
- ME3 (malic enzyme 3)
- MGMT (O-6-methylguanine-DNA methyltransferase)
- MIS18BP1 (MIS18 binding protein 1)
- MITF (melanocyte inducing transcription factor)
- MPDU1 (mannose-P-dolichol utilization defect 1)
- MXD3 (MAX dimerization protein 3)
- NME6 (NME/NM23 nucleoside diphosphate kinase 6)
- OCEL1 (occludin/ELL domain containing 1)
- ODF2 (outer dense fiber of sperm tails 2)
- PARP3 (poly(ADP-ribose) polymerase family member 3)
- PGGT1B (protein geranylgeranyltransferase type I subunit beta)
- PGS1 (phosphatidylglycerophosphate synthase 1)
- PLCD1 (phospholipase C delta 1)
- PLEKHA1 (pleckstrin homology domain containing A1)
- PLEKHA6 (pleckstrin homology domain containing A6)
- PLEKHM2 (pleckstrin homology and RUN domain containing M2)
- RUNX1-IT1 (RUNX1 intronic transcript 1)
- SCML2 (Scm polycomb group protein like 2)
- SCYL2 (SCY1 like pseudokinase 2)
- SEC14L2 (SEC14 like lipid binding 2)
- SETD6 (SET domain containing 6, protein lysine methyltransferase)
- SHPK (sedoheptulokinase)
- SMARCB1 (SWI/SNF related BAF chromatin remodeling complex subunit B1)
- SNPH (syntaphilin)
- SPSB1 (splA/ryanodine receptor domain and SOCS box containing 1)
- SREK1IP1 (SREK1 interacting protein 1)
- SUZ12P1 (SUZ12 pseudogene 1)
- SYNJ2BP (synaptojanin 2 binding protein)
- SYTL2 (synaptotagmin like 2)
- TBX19 (T-box transcription factor 19)
- TEDC2 (tubulin epsilon and delta complex 2)
- TM7SF2 (transmembrane 7 superfamily member 2)
- TMOD3 (tropomodulin 3)
- TOE1 (target of EGR1, exonuclease)
- TRAPPC6A (trafficking protein particle complex subunit 6A)
- TTBK2 (tau tubulin kinase 2)
- TTC17 (tetratricopeptide repeat domain 17)
- UNC119 (unc-119 lipid binding chaperone)
- UNKL (unk like zinc finger)
- USP5 (ubiquitin specific peptidase 5)
- USP6NL (USP6 N-terminal like)
- WDR76 (WD repeat domain 76)
- ZKSCAN3 (zinc finger with KRAB and SCAN domains 3)
- ZNF124 (zinc finger protein 124)
- ZNF175 (zinc finger protein 175)
- ZNF273 (zinc finger protein 273)
- ZNF324 (zinc finger protein 324)
- ZNF354A (zinc finger protein 354A)
- ZNF551 (zinc finger protein 551)
- ZNF562 (zinc finger protein 562)
- ZNF665 (zinc finger protein 665)
- ZNF862 (zinc finger protein 862)
